Organism: Homo sapiens
Source: Harmonizome dataset Tahoe Therapeutics Tahoe 100M Perturbation Atlas
Set type: drug perturbation
Association: gene-drug perturbation associations by differential expression of gene following drug perturbation
Measurement: gene expression by RNA-seq

Increased expression (100):
- MT2A (metallothionein 2A)
- LDHA (lactate dehydrogenase A)
- HLA-A (major histocompatibility complex, class I, A)
- RPS12 (ribosomal protein S12)
- AKAP12 (A-kinase anchoring protein 12)
- B2M (beta-2-microglobulin)
- NAV2 (neuron navigator 2)
- TRIO (trio Rho guanine nucleotide exchange factor)
- NDRG1 (N-myc downstream regulated 1)
- HSP90AB1 (heat shock protein 90 alpha family class B member 1)
- HSP90AA1 (heat shock protein 90 alpha family class A member 1)
- ADM (adrenomedullin)
- RPL37A (ribosomal protein L37a)
- RPS3 (ribosomal protein S3)
- FTL (ferritin light chain)
- MYOF (myoferlin)
- EIF1 (eukaryotic translation initiation factor 1)
- RPS4X (ribosomal protein S4 X-linked)
- ENO1 (enolase 1)
- NEDD4L (NEDD4 like E3 ubiquitin protein ligase)
- RACK1 (receptor for activated C kinase 1)
- RPL23 (ribosomal protein L23)
- SOX9 (SRY-box transcription factor 9)
- NPM1 (nucleophosmin 1)
- KLF6 (KLF transcription factor 6)
- HIVEP2 (HIVEP zinc finger 2)
- PPP1R15A (protein phosphatase 1 regulatory subunit 15A)
- STC1 (stanniocalcin 1)
- RPL12 (ribosomal protein L12)
- BRD2 (bromodomain containing 2)
- ZSWIM6 (zinc finger SWIM-type containing 6)
- GOLGA4 (golgin A4)
- PCLO (piccolo presynaptic cytomatrix protein)
- EEF2 (eukaryotic translation elongation factor 2)
- GPC6 (glypican 6)
- RPS17 (ribosomal protein S17)
- RPL37 (ribosomal protein L37)
- RPL9 (ribosomal protein L9)
- TNFAIP3 (TNF alpha induced protein 3)
- SQSTM1 (sequestosome 1)
- GBE1 (1,4-alpha-glucan branching enzyme 1)
- LOX (lysyl oxidase)
- GAPDH (glyceraldehyde-3-phosphate dehydrogenase)
- TMSB10 (thymosin beta 10)
- RPL11 (ribosomal protein L11)
- SPTBN1 (spectrin beta, non-erythrocytic 1)
- RB1CC1 (RB1 inducible coiled-coil 1)
- CALM1 (calmodulin 1)
- ABTB2 (ankyrin repeat and BTB domain containing 2)
- SPAG9 (sperm associated antigen 9)
- INTS6 (integrator complex subunit 6)
- ENO2 (enolase 2)
- RPL36 (ribosomal protein L36)
- KCNMA1 (potassium calcium-activated channel subfamily M alpha 1)
- FMNL2 (formin like 2)
- CD55 (CD55 molecule (Cromer blood group))
- ABL2 (ABL proto-oncogene 2, non-receptor tyrosine kinase)
- RPS19 (ribosomal protein S19)
- RPL30 (ribosomal protein L30)
- HNRNPH1 (heterogeneous nuclear ribonucleoprotein H1)
- TRAM2 (translocation associated membrane protein 2)
- APLP2 (amyloid beta precursor like protein 2)
- MORF4L2 (mortality factor 4 like 2)
- MKI67 (marker of proliferation Ki-67)
- NAP1L1 (nucleosome assembly protein 1 like 1)
- HDAC9 (histone deacetylase 9)
- LAMP2 (lysosome associated membrane protein 2)
- BNIP3L (BCL2 interacting protein 3 like)
- IRS2 (insulin receptor substrate 2)
- ANKRD12 (ankyrin repeat domain 12)
- SERINC1 (serine incorporator 1)
- ANGPTL4 (angiopoietin like 4)
- CD59 (CD59 molecule (CD59 blood group))
- UQCRB (ubiquinol-cytochrome c reductase binding protein)
- GARS1 (glycyl-tRNA synthetase 1)
- DNAJC8 (DnaJ heat shock protein family (Hsp40) member C8)
- HUWE1 (HECT, UBA and WWE domain containing E3 ubiquitin protein ligase 1)
- MMAB (metabolism of cobalamin associated B)
- SFTPA2 (surfactant protein A2)
- SMC4 (structural maintenance of chromosomes 4)
- DDIT4 (DNA damage inducible transcript 4)
- CTSA (cathepsin A)
- RPS2 (ribosomal protein S2)
- C6orf62 (chromosome 6 open reading frame 62)
- GADD45B (growth arrest and DNA damage inducible beta)
- LRRFIP1 (LRR binding FLII interacting protein 1)
- HILPDA (hypoxia inducible lipid droplet associated)
- OGA (O-GlcNAcase)
- IGFN1 (immunoglobulin like and fibronectin type III domain containing 1)
- SMG1 (SMG1 nonsense mediated mRNA decay associated PI3K related kinase)
- ABCA5 (ATP binding cassette subfamily A member 5)
- EGR1 (early growth response 1)
- ZFP36L1 (ZFP36 like 1 zinc finger CCCH-type)
- SLC25A5 (solute carrier family 25 member 5)
- RPLP0 (ribosomal protein lateral stalk subunit P0)
- DNAJA1 (DnaJ heat shock protein family (Hsp40) member A1)
- AFDN (afadin, adherens junction formation factor)
- UST (uronyl 2-sulfotransferase)
- SLU7 (spliceosome associated SLU7)
- TMF1 (TATA element modulatory factor 1)

Decreased expression (100):
- FN1 (fibronectin 1)
- NAMPT (nicotinamide phosphoribosyltransferase)
- IGFBP3 (insulin like growth factor binding protein 3)
- FRMD4A (FERM domain containing 4A)
- PAPPA (pappalysin 1)
- ZMYND8 (zinc finger MYND-type containing 8)
- GLIS3 (GLIS family zinc finger 3)
- EXT1 (exostosin glycosyltransferase 1)
- IQCJ-SCHIP1 (IQCJ-SCHIP1 readthrough)
- VIM (vimentin)
- TPM4 (tropomyosin 4)
- RAI14 (retinoic acid induced 14)
- CASK (calcium/calmodulin dependent serine protein kinase)
- ZFAND3 (zinc finger AN1-type containing 3)
- MARCKS (myristoylated alanine rich protein kinase C substrate)
- VCL (vinculin)
- IL1RAPL1 (interleukin 1 receptor accessory protein like 1)
- KYNU (kynureninase)
- TANC2 (tetratricopeptide repeat, ankyrin repeat and coiled-coil containing 2)
- AGAP1 (ArfGAP with GTPase domain, ankyrin repeat and PH domain 1)
- PDE10A (phosphodiesterase 10A)
- HLA-B (major histocompatibility complex, class I, B)
- SLC38A1 (solute carrier family 38 member 1)
- IMMP2L (inner mitochondrial membrane peptidase subunit 2)
- FNDC3B (fibronectin type III domain containing 3B)
- CDH13 (cadherin 13)
- SOX5 (SRY-box transcription factor 5)
- COL1A1 (collagen type I alpha 1 chain)
- ARID1B (AT-rich interaction domain 1B)
- IL6 (interleukin 6)
- THBS1 (thrombospondin 1)
- DIAPH2 (diaphanous related formin 2)
- SBF2 (SET binding factor 2)
- ADAM12 (ADAM metallopeptidase domain 12)
- UBE2E2 (ubiquitin conjugating enzyme E2 E2)
- RIGI (RNA sensor RIG-I)
- P4HA1 (prolyl 4-hydroxylase subunit alpha 1)
- ZCCHC7 (zinc finger CCHC-type containing 7)
- PHF21A (PHD finger protein 21A)
- TPM1 (tropomyosin 1)
- SPARC (secreted protein acidic and cysteine rich)
- MYH9 (myosin heavy chain 9)
- EDIL3 (EGF like and discoidin domains 3)
- CAMK1D (calcium/calmodulin dependent protein kinase ID)
- PABPC1 (poly(A) binding protein cytoplasmic 1)
- NHS (NHS actin remodeling regulator)
- CLIC4 (CLIC family member 4)
- AKT3 (AKT serine/threonine kinase 3)
- CD44 (CD44 molecule (IN blood group))
- DCBLD2 (discoidin, CUB and LCCL domain containing 2)
- MAML2 (mastermind like transcriptional coactivator 2)
- ABCA1 (ATP binding cassette subfamily A member 1)
- NAV1 (neuron navigator 1)
- P4HA2 (prolyl 4-hydroxylase subunit alpha 2)
- CLMP (CXADR like cell adhesion molecule)
- ACTG1 (actin gamma 1)
- NABP1 (nucleic acid binding protein 1)
- ITCH (itchy E3 ubiquitin protein ligase)
- RBPJ (recombination signal binding protein for immunoglobulin kappa J region)
- BMPR2 (bone morphogenetic protein receptor type 2)
- RTN4 (reticulon 4)
- COL1A2 (collagen type I alpha 2 chain)
- PTPRK (protein tyrosine phosphatase receptor type K)
- NRP1 (neuropilin 1)
- C3 (complement C3)
- XIAP (X-linked inhibitor of apoptosis)
- ANKIB1 (ankyrin repeat and IBR domain containing 1)
- PLOD2 (procollagen-lysine,2-oxoglutarate 5-dioxygenase 2)
- FLNB (filamin B)
- IGF2BP3 (insulin like growth factor 2 mRNA binding protein 3)
- ITGB3 (integrin subunit beta 3)
- IFIT2 (interferon induced protein with tetratricopeptide repeats 2)
- SAMHD1 (SAM and HD domain containing deoxynucleoside triphosphate triphosphohydrolase 1)
- PTMA (prothymosin alpha)
- MAP3K5 (mitogen-activated protein kinase kinase kinase 5)
- GNB1 (G protein subunit beta 1)
- PTK2 (protein tyrosine kinase 2)
- TXNRD1 (thioredoxin reductase 1)
- LPP (LIM domain containing preferred translocation partner in lipoma)
- DPYD (dihydropyrimidine dehydrogenase)
- GRIN2A (glutamate ionotropic receptor NMDA type subunit 2A)
- ACSL4 (acyl-CoA synthetase long chain family member 4)
- DENND5B (DENN domain containing 5B)
- MKLN1 (muskelin 1)
- CUX1 (cut like homeobox 1)
- MAP4 (microtubule associated protein 4)
- KDM4C (lysine demethylase 4C)
- DENND5A (DENN domain containing 5A)
- HSP90B1 (heat shock protein 90 beta family member 1)
- HMGA2 (high mobility group AT-hook 2)
- KIF13A (kinesin family member 13A)
- RNF213 (ring finger protein 213)
- NR3C1 (nuclear receptor subfamily 3 group C member 1)
- ATRX (ATRX chromatin remodeler)
- IQGAP1 (IQ motif containing GTPase activating protein 1)
- RBFOX1 (RNA binding fox-1 homolog 1)
- MX2 (MX dynamin like GTPase 2)
- PDIA3 (protein disulfide isomerase family A member 3)
- SCARB1 (scavenger receptor class B member 1)
- RABGEF1 (RAB guanine nucleotide exchange factor 1)

Gene list: 18β-Glycyrrhetinic acid_SNU-423
18β-Glycyrrhetinic acid perturbation in SNU-423 cell line (Tahoe Therapeutics)
